Set: GPR126 knockdown 96h HCC515
Species: Homo sapiens
Database: Enrichr library L1000 Kinase and GPCR Perturbations
Set type: genes differentially expressed after knockdown, knockout, mutation or overexpression of the named gene
Resource: https://clue.io/

Up-regulated or higher (300):
FGF9, LSM14B, C1QTNF1, DENND5A, PI15, PEF1, KLHL24, CDH4, LILRB2, CPA4, DDX28, MLLT10, TBC1D22A, CLOCK, ZIC4, PDE5A, RPGRIP1, SLC12A4, LOC100506571, NSUN5, CCN5, C22orf46P, SRD5A3, TMEM39A, AASS,
CEBPG, COBLL1, CDK5RAP3, CAMKK2, YY2, DNAJC28, PML, HOXD10, DOK1, ZNF337, PARN, ALPP, HCG4B, CIZ1, FBXO3, ZBTB44, RPL23A, TUFT1, CDR1, BTBD7, BRD8, EIF3H, ZCCHC4, CINP, GIT1,
CBLB, STAP2, CYTH4, DYM, WDR18, POLI, ARMC8, PDX1, POLR2G, DDX23, ARID3A, FUT7, PRKACG, QPCTL, CABYR, LGALS8, NAT9, PMS2P5, SPATA6, NPY4R, SMG6, ITGAL, PRO2964, FAU, MAGEL2,
ZBED4, PPP2R1A, OR7E19P, NAGA, NHEJ1, TIGD6, NDEL1, GAPDHS, RPS10, PHYHIP, RPL19, KRTAP1-3, UPK3A, ENTPD7, ABCB8, CPSF1, CRIP1, RBFOX1, KIAA0087, MZF1, OXLD1, SLC17A2, AGGF1, EVPL, ATP9A,
HPF1, PRKCSH, LGI1, MPI, SLC25A28, GK2, MINDY2, G6PC2, EVI5, RUVBL1, PADI3, MAD1L1, SREK1IP1, PNPLA3, MED8, SPOCK3, TRAPPC11, KIF17, COA3, FOXG1, SCTR, KNL1, ASIC3, BANF1, AP1G2,
ZNF227, GDI2, CDC123, ALG6, ASCL1, RPL7A, SYNGR3, SEPTIN11, GGPS1, MYOD1, ATG10, PBRM1, RRP8, REST, CACTIN, TNFRSF14, TDRD1, PPP2R3C, HABP4, SSBP1, RNASEH1, ATP11A, RBMS2, INTS6, WDR59,
MARCHF5, ETV6, FUT6, HS6ST1, HMGCS1, FBXL8, TAS2R9, TMEM97, KCNJ10, NBEAL2, ATP10A, WFDC8, AKAP5, EBF2, HIC2, PCYT2, ZNF384, PSMC5, H2BC13, GM2A, RPS23, SLC35A2, ZNF473, CDHR5, PREX2,
NEK9, SNX3, RPS18, UBE3A, PHACTR2, RBCK1, MOGS, RIGI, LY6G6D, NPFF, RPLP0, PCDHB3, NBR2, QTMAN, WARS2, HIF3A, SEC63, HNRNPM, TSR3, MACIR, CPLANE1, NFATC3, ZNF287, OSBPL7, RBMS1,
ELP4, H1-1, CORO7, SERPINH1, FARS2, FPR1, FDX1, ZNF493, SOCS7, GIPR, ERG28, PRSS23, LRRC59, ZNF224, RRN3, TRIP6, SLC45A2, TNPO2, OTUD7B, EPCIP, PRKN, AVP, PHF14, DHDDS, ZNF286A,
TAFAZZIN, BAIAP2L2, GNAI3, SPATA1, PMS2P4, BEST1, CCNL1, CFAP70, ABCA6, VPS35, GLP2R, UBTF, KCNJ14, LOC399491, CUX1, SLC16A2, SLC19A1, QSER1, GRK1, TTLL3, GRM3, SEC14L2, TTC3, COQ8A, IMPG2,
SCARB1, TCF12, SNRPA1, UBAP2L, GABRA6, GPR4, PAM16, APOL2, CYB5B, U2AF2, ULK4, AARS1, CPLX2, TP53I3, SCN2B, OLA1, INSL6, SYNE1, FAR2, SPATA31C2, ECSIT, NAALAD2, OSTF1, CS, TBC1D30,
ATXN7L1, TUBGCP5, FAM110B, GOLIM4, HACD1, TMEM94, EXOSC10, SULT4A1, CCDC30, PKN1, SHOC2, PRX, FOXN2, OCLM, SF3B2, MAP1S, DNAH17, CDK6, PAK6, RGS12, GRK3, LILRP2, MTCL2, ZKSCAN5, RRP7A

Down-regulated or lower (300):
ABCA1 ABCC8 ACBD4 ACTN2 ACVR2B ADAMTS8 ADD2 ALPL ANKMY1 ANKMY2 ANKRD2 ANKRD26 ANKRD53 ANO1 APC2 API5 ARFRP1 ARL3 ASPN ASRGL1 ATAD3A ATP5PB ATP6V1D ATRN ATXN2L
BAZ2A BMP5 BTN2A3P C14ORF56 C5AR2 C6orf47 CABP5 CACNA1S CACNG2 CAMSAP1 CAMTA1 CAV2 CCDC106 CD101 CD22 CD320 CD63 CDK17 CENPQ CIDEC CLEC10A CLSTN3 CLTC CLUHP3 CMKLR2
CNKSR2 CNOT8 CRACDL CREM CRYGA CSDC2 CSF2 CSTF2 CT62 CUL3 CXCR6 CYP2F1 DCAF1 DDN DELEC1 DENND6B DHRS7 DHX30 DMRT1 DNAI1 DNMT3B DRD3 DTNA DTX3 DYNC2LI1
DYRK1A EDA2R EMX1 ENOX2 ENTPD2 EPB41L4B ETV4 EXTL3 F12 F2RL3 FAM66D FBXO21 FCN1 FGF23 FLJ11710 FLJ13224 FOXD3 FRAS1 FSTL4 GABRG3 GDF11 GEMIN7 GGA3 GLRA2 GP1BA
GPR50 GPR75 GRB10 GRM2 GSDME GTPBP10 GYG2 H1-6 H3-4 H4C5 HAND2 HAUS5 HBEGF HLA-E HMGCS2 HOXB1 HPGD HS3ST3B1 HSBP1 ICMT IER3 IFI16 IFNA8 IFT52 IGH
IGKV1D-8 IL1RAPL1 INO80D IRX5 ITGA2B ITGB3 KAT6A KCNA3 KCNH1 KCNJ1 KCNV1 KEL KIF18B KLK10 KRT19P2 LAMA1 LARGE1 LBR LHX2 LILRB3 LINC00588 LINC01711 LMX1B LOC100130354 LOC100131532
LOC100288594 LOC400084 LOC729799 LRFN3 LRRC19 LRRC61 LSM12 LSM14A MAGEA5P MAGEA8 MAGEB3 MAGEH1 MAP3K7 MDN1 MEPE MIR622 MMP3 MOGAT2 MRPL24 MRPL35 N4BP2L1 NACA NAGLU NAT8B NCKAP1
NDST3 NIN NOC3L NRDE2 NRG2 NUDT15 OGFOD2 OLIG2 OR12D2 OR2H1 OR7A10 OR7E24 OTOF P2RY10 PANK3 PCMT1 PDE6G PELI1 PGAP1 PGAP4 PHLPP2 PIGT PIWIL1 PLAT PLEKHA5
PLEKHF2 PLP2 PMPCA POFUT2 PRDM9 PRKAR1B PRPF38B PRPF39 PRR3 PSD PSME4 PTPRT PVT1 PYGO1 RAX RBM4 RESF1 RIMBP2 RNF25 RPL36A RPL39 RPLP1 RRBP1 RXFP3 SCAMP1
SENP2 SH2B1 SH2D2A SHPK SIT1 SKIC2 SKIL SLC13A2 SLC18A1 SLC25A40 SLC4A1 SLC5A12 SLC75A1 SNN SOD1 SOX12 SOX14 SPART SPEF1 SPR SRSF4 SSX3 STMN4 STRN STYK1
SYNJ1 TBC1D1 TBC1D22B TCP10L3 TCTN3 TECPR2 TECTA TFCP2 TFDP3 TGFA THAP7 THSD4 TIAM1 TIMM8A TMA7 TMC7 TMEM121 TMEM183A TNFRSF13B TONSL TOR3A TP53TG5 TP73 TRBV10-2 TRDMT1
TREH TRIM10 TRIM33 TRPC7 TUBA4B UBE2I UBXN4 UGT8 UNC13A UQCRQ USP53 UTP18 UTP25 VCX2 VDR VPS13D VPS39 WHRN ZBTB39 ZHX3 ZNF205-AS1 ZNF208 ZNF385D ZNF45 ZXDC
